Compound: pheneticillin
Species: Homo sapiens
Database: DSigDB
Evidence: expression signature from Connectivity Map microarrays

Down in HL60 cells (2):
PTGER3 TNP2

Down in MCF7 cells (1):
- ZNF652 (zinc finger protein 652)
